Organism: Homo sapiens
Source: Enrichr library RNA-Seq Disease Gene and Drug Signatures from GEO
Set type: genes differentially expressed between conditions of a GEO RNA-seq study
Resource: http://www.ncbi.nlm.nih.gov/geo/

Up-regulated or higher (496):
SLC39A14, APOL6, RBMS1, GADD45B, CCL4, ARL5B, MPZL1, IER5, RFTN1, MCOLN2, CD59, NFKBIA, BACH1, CCL18, DPYSL3, EIF1, ALAS1, GOLT1B, ELL2, FCHSD2, CCL7, CCL15, BCL3, ADAM19, BCAT1,
PSMA3, SNN, PPIA, PPIF, DEK, CYRIA, RPS4Y1, CLIC4, PVR, LPCAT1, DDX3X, BTG1, OGFRL1, CLEC4A, SLAMF1, PDE4B, HLA-B, UBB, RHOC, MAP2K3, MT-CO2, CASP1, HK2, MT2A, IL1RN,
CCL3L3, GFPT2, RAP1B, NAMPTP1, MXD1, CYP1B1, LIMK2, HLA-C, APOL3, SBNO2, PIM3, VIM, TNIP1, PMP22, SPRED1, NPC1, GRAMD1A, NECTIN2, P2RX4, CASP4, TPT1, NBN, EAF1, COXFA4L3, SERPINB2,
TSC22D1, MAPKAPK2, PPA1, PPARD, UPP1, IL1A, NIBAN1, ZNF267, IL4R, UBE2D1, UBE2B, TNFRSF1B, DUSP1, MMP1, SLC16A10, SRGN, SH3BP5, TPSB2, VMP1, YBX3, FKBP5, GBP1, PNP, CD55, HSPA6,
ADGRE2, CSF2, OTUD1, LPL, LILRB1, PIK3CB, RPL13P12, LRRC8C, GM2A, IL7R, GPR132, MTHFD2, PTX3, RHOF, MTRNR2L11, SOD2, TNIP3, DCUN1D3, FCAR, NPTN, TXN, PIM1, GK, TTC39B, CCL3L1,
PTPN2, ITGAV, CD63, FNIP2, BIRC3, SH3BGRL, RASSF4, TNFAIP8, TM4SF19, ABTB2, ASPH, LCP2, CD53, DNAJC3, H3-3B, TNFAIP3, JUN, GREM1, FCER1G, HS3ST3B1, IL10RA, TNFRSF9, CDK5RAP2, TXNRD1, ZC3H12A,
SDC4, MGAT4A, OSBPL8, RAB20, IARS1, P2RX7, TNFRSF10D, HSPA5, RP11-159J3, LILRB2, DNAJB6, ACTN1, DDIT4, LRP12, IL1RAP, AKR1C1, ZFAND5, RAP2C, CCL2, EIF1B, TAP1, NDP, SERPINB1, CDKN1A, MTRNR2L6,
EHD1, ANXA1, SMAP2, RAB13, RPL9, LRRC8B, RGS16, PCNX1, TRIM25, TM4SF1, BZW1, EMP1, CCR1, IRF1, STAT3, NAA50, BTG2, ALCAM, ATF4, ANTXR2, PFKP, PHLDA1, SNX10, MCL1, PLA2G4A,
SLC9B2, PPP1R15A, ARL8B, NAMPT, TARS1, CXCL5, CTSK, HBEGF, CD274, NUS1, PDSS1, EEF1A1, DUSP5, ETS1, NIPAL4, NDUFV2, S100A11, CCNL1, GLS, MTRNR2L10, VAV1, CREG1, CD40, WARS1, CD83,
TSPAN33, KMO, PSMC1, ARL4C, CPEB4, MT-ND6, PSMA2, C1QTNF1, PLAU, CTSC, APOL2, SUB1, CKB, BASP1, G0S2, CCL4L2, PSME2, CD48, MICALL1, TET2, MRC1, VDR, PPP1CB, SLC41A2, NRP1,
CLEC4E, CSF1, BATF, MT-ND1, HSP90B1, BCL2A1, LDHA, AHR, SCARF1, CCR5, LYZ, PLAUR, PTGS2, AC013461, BLVRA, GLIPR2, CTSS, CLK1, MTRNR2L8, MB21D2, PALM2AKAP2, PNRC2, ARID5A, OSGIN2, ACSL5,
METRNL, RCAN1, TNF, CYP27B1, IGSF6, FTL, TRAM1, CCL5, SLC7A11, CCL22, PLA2G7, PLK3, COL5A3, IDO1, DUSP2, CCL3, TLR8, RGS1, JARID2, LGALS3, IL10, MARCKS, SLC2A3, AK4, TRIP10,
FGR, HLA-F, KLF6, CSRNP1, PPP1R15B, PTEN, PSTPIP2, RRM2, N4BP2L1, SLAMF7, PCGF5, ITGAX, SMIM3, GLUL, PSD3, RNASE1, MMP19, FAM107B, TNFAIP6, GLA, UCP2, SLC5A3, HCAR2, CEP170, EGR2,
RBM17, VNN1, F3, ADGRE1, C3AR1, PDCD1LG2, LILRB3, ATP1B3, RPS6KA3, MT-ND2, RGS2, EREG, RUNX1, MYO1G, GBP2, HIF1A, CXCL2, OSM, MTRNR2L12, CALM1, NCS1, FOSL2, INSIG1, CXCL3, TPSAB1,
AKR1B1, THBS1, ADM, PSMA6, PNRC1, NRAS, PLSCR1, MT-ND3, MMP7, ANXA5, LILRB4, FLVCR2, JAK3, ATP13A3, DSE, SLC30A1, USP12, ANKRD28, LAP3, TAP2, SCG5, GRINA, CD300E, UXS1, ACSL4,
SDC2, RP11-352E6, PTP4A1, FCGR2B, N4BP1, MT1E, IL6, SMS, GADD45G, PICALM, RGCC, CCL8, SPAG9, CXCL1, IFI16, B4GALT5, SLCO4A1, CD44, B2M, RAB1A, BAALC, DUSP4, PTAFR, FCGR2A, KPNA2,
NLRP3, STOM, IER3, ETS2, JUNB, EBI3, PFKFB3, MGST1, CIRSR, GNG10, SEMA6B, IL15RA, PPT1, EDEM1, TRAF1, IL2RA, PIM2, CSF3, RAN, IL15, VEGFA, UGCG, STK26, SLC20A1, WTAP,
H3-3A, ZEB2, MT-ND4, EOGT, NUDT4, NPM1, HNRNPC, BHLHE40, CYCS, LIF, TWF1, GPR183, SOCS3, TMEM123, MREG, HS3ST1, ATF3, SRSF3, CSTB, MT-ATP6, CISH, GPR137B, IVNS1ABP, ZFP36, RPS9,
MTRNR2L1, CXCL8, RUBCNL, KYNU, CTSL, TFRC, UBE2D3, ITGB8, CHI3L1, NFKB2, SMOX, PRDM1, PARP12, RPL21, SUCNR1, ICAM1, CCL20, CCL1, MORF4L2, NABP1, RALA, CEMIP2, SNX9, GLIPR1, PDGFB,
MSANTD3, SAMSN1, FSD1L, INHBA, NAIP, SERPINB9, STAT4, MTND4P12, OPTN, TGM2, KDM6B, FSCN1, PTPN1, RAB18, LITAF, RIPK2, EML4, ADA, IGSF8, AQP9, SEMA4D

Down-regulated or lower (497):
ABHD2, ABR, AC010970, ACP5, ACTG1, ADAMDEC1, ADAP1, ADAP2, ADCY7, AGAP3, AHNAK, AIF1, AL513122, ALDOA, ALOX5, ANKH, ANPEP, AP1B1, AP2M1, AP2S1, APLP2, APOBR, APOE, ARHGAP30, ARHGAP31,
ARHGAP4, ARHGDIA, ARHGEF40, ARPC1B, ARPC4, ARRB2, ATF5, ATP2B1, ATP5F1B, ATP5F1E, ATP6AP1, ATP6V0B, ATP6V0D1, BID, BLTP2, BRI3, BSG, C1QA, C1QC, C3, C5AR1, CALHM2, CALM2, CALR, CAMK1,
CAP1, CAPG, CAPZB, CCDC88A, CCND1, CD14, CD151, CD163, CD276, CD4, CD68, CD74, CD81, CD84, CEBPB, CFD, CFL1, CHD4, CLCN7, CLEC5A, CLIC1, CLTC, CMTM3, COLGALT1, COPE,
CORO1A, CORO1C, CORO7, COTL1, COX4I1, COX6B1, CSF1R, CSK, CSRP1, CST3, CTSB, CTSD, CTSH, CTSZ, CXCL16, CYB561A3, CYBA, CYBB, CYFIP1, CYP27A1, DAPK1, DBNL, DDB1, DDX17, DDX5,
DENND5A, DMXL2, DNAJC5, DNM2, DOCK2, DOK3, DUSP6, DYNC1H1, EEF1D, EEF1G, EEF2, EFHD2, EHBP1L1, EIF3B, EIF3C, EIF4G1, EIF4G2, EMC10, EMP3, ENG, ENO1, EPHB2, F13A1, FAM20C, FCGR3A,
FCGRT, FERMT3, FHOD1, FKBP4, FKBP8, FLII, FLNA, FMNL1, FMNL3, FNDC3B, FPR3, FTH1, FUCA1, FUS, FXYD5, G3BP1, GAA, GAL3ST4, GANAB, GAPDH, GAS7, GASK1B, GLG1, GNA12, GNAI2,
GNAS, GNB1, GNB2, GNS, GPNMB, GPR68, GPX1, GPX4, GRB2, GRK2, GRN, GSN, GSR, GSTP1, GTF2I, HCLS1, HDGF, HDLBP, HEXB, HK1, HK3, HLA-A, HLA-DPA1, HLA-DPB1, HLA-DQA1,
HLA-DQB1, HLA-DRA, HLA-DRB1, HLA-DRB5, HM13, HMGA1, HMOX1, HNMT, HNRNPA1, HOMER3, HSP90AA1, HSP90AB1, HSPA8, HSPB1, HTRA1, IDH2, IFI30, IFNGR1, IFNGR2, IL4I1, INF2, IRAK1, ITGA5, ITGB2, ITGB5,
JDP2, KANK1, KCNAB2, KCTD12, KIAA0930, KIF1B, KIFC3, LACC1, LAIR1, LAMP1, LAPTM5, LARP1, LASP1, LGALS1, LGALS9, LHFPL2, LIMD2, LIMS1, LMNA, LRP1, LRP10, LST1, LTA4H, LTBP2, LYN,
M6PR, MACF1, MACROH2A1, MAFB, MAN2B1, MAP3K11, MAP7D1, MARCKSL1, MARCO, MAZ, MBD4, MERTK, MFSD1, MINK1, MLLT6, MMP14, MMP2, MMP9, MPEG1, MPP1, MRC2, MS4A7, MSC, MSN, MSR1,
MT-CO1, MT-CO3, MT-ND4L, MT-ND5, MT1F, MT1G, MT1H, MT1L, MTND2P28, MYC, MYH9, MYL6, MYO1F, MYO5A, MYO9B, MYOF, NACA, NAGK, NBPF19, NCF1, NCF1C, NCF2, NCKAP1L, NCOA4, NDUFA13,
NFE2L1, NFKB1, NFKBIE, NIBAN2, NME2, NOTCH2, NPC2, NPL, NR1H3, NT5DC2, NUMB, OAZ1, OLFML2B, OLR1, OS9, P2RY11, P4HB, PABPC1, PDCD6IP, PDE4DIP, PDLIM7, PDXK, PEA15, PEAK1, PFKL,
PFN1, PGAM1, PGD, PID1, PIK3AP1, PIK3CD, PIK3R5, PKM, PLD3, PLEC, PLEKHO2, PLP2, PLTP, PLXDC2, PLXNA1, PLXNB2, PLXNC1, PLXND1, POU2F2, PPP1R14B, PPP1R9B, PRDX1, PREX1, PRKCD, PRPF8,
PRRC2A, PSAP, PTGS1, PTMA, PTPN6, PTPRJ, QKI, QSOX1, RAB5C, RAB7B, RACK1, RAPGEF1, RASA4, RASSF2, RCC2, RGS10, RHOA, RHOG, RNF130, RNH1, RPL10, RPL11, RPL13, RPL13A, RPL15,
RPL18, RPL18A, RPL19, RPL23, RPL27A, RPL28, RPL29, RPL3, RPL32, RPL36, RPL36A, RPL37A, RPL4, RPL41, RPL6, RPL7, RPL7A, RPL8, RPL9P8, RPLP0, RPLP1, RPLP2, RPS10, RPS11, RPS12,
RPS15, RPS15A, RPS16, RPS18, RPS19, RPS2, RPS25, RPS27, RPS28, RPS3, RPS3A, RPS4X, RPS5, RPS6, RPS8, RPSA, S100A4, S100A6, S100A8, S100A9, SCAMP2, SCARB2, SCD, SDF4, SEC61A1,
SEMA4A, SERF2, SERPINA1, SGPL1, SGPP2, SH3BGRL3, SH3BP1, SH3BP2, SH3KBP1, SH3TC1, SIRPA, SLC16A1, SLC16A3, SLC25A5, SLC25A6, SLC2A6, SLC36A1, SLC37A2, SLC39A13, SLC39A8, SLC3A2, SLC43A2, SLC4A2, SLC6A6, SLCO2B1,
SNX2, SON, SPARC, SPHK1, SPI1, SPP1, SPTAN1, SQSTM1, SRC, SRRM2, SRXN1, SSH1, ST3GAL1, STAB1, STEAP3, SUN2, TALDO1, TBC1D9, TBC1D9B, TCIRG1, TGFB1, TGFBI, TGOLN2, TIMP1, TIMP2,
TKT, TLN1, TLR2, TMBIM1, TMBIM6, TMEM119, TMEM176B, TMEM259, TMSB10, TMSB4X, TNFAIP2, TNS3, TOM1, TPD52L2, TPI1, TPM3, TPM4, TPP1, TRAF3, TRIM28, TRIM47, TSPO, TTYH3, TUBA1A, TUBA1B,
TUBA1C, TUBB, TUBB4B, TWF2, TYMP, TYROBP, UBA52, UBC, UNC93B1, UQCRC1, VAMP8, VASH1, VAT1, VCP, VSIG4, WDR11, WDR81, WNK1, YWHAG, ZMIZ1, ZNFX1, ZYX

Gene list: Bacillus Calmette-Guerin Macrophage 4hr GSE67427
Study: GSE67427
